Volasertib_NCI-H23
Homo sapiens, Harmonizome dataset Tahoe Therapeutics Tahoe 100M Perturbation Atlas

Volasertib perturbation in NCI-H23 cell line (Tahoe Therapeutics)

Set type: drug perturbation
Association: gene-drug perturbation associations by differential expression of gene following drug perturbation
Measurement: gene expression by RNA-seq

Increased expression (100):
IMMP2L MDGA2 RAD51B GPHN PDE4D THSD4 EIF4G3 HIVEP2 ERC1 HNRNPA2B1 KCNMA1 TAS2R14 ERRFI1 ZFAND3 GRAMD1B AGAP1 LRPPRC ITPR2 DST PPP6R3 INTS6 MTHFD1L EXOC4 PRELID2 MACF1
GBE1 SIPA1L1 RIMS2 PRKCE ZSWIM6 SMYD3 SAMD4A HOMER1 WWOX AEBP2 HSP90AB1 MCL1 KCNQ5 RABGAP1L SND1 ANO6 HSPA8 TRIO AFF3 RAB7A ASAP1 TRIP12 DNAJA1 NPM1 FMNL2
SPIDR SUPT3H ELL2 CAMKMT FAF1 OSMR PTPRN2 SFPQ CSGALNACT1 NHS ANK2 FUS IGF1R IPO7 FNIP1 USP34 KIAA1328 ATP11A PRKDC VPS13B SLC16A1 RRM2 ZCCHC7 CMSS1 MIPOL1
DENND1A EXOC6B PRH1 GMDS NR6A1 MBD5 DOCK1 TTC28 FBXL17 NF1 DOCK5 RERE HDAC4 HERC4 DNAJC5 APP LARP4B HMGA2 WNT2B SIK3 SYNE2 LRBA KPNA4 UBE2E2 CHCHD3

Decreased expression (100):
GAPDH, TMSB10, VIM, PTMA, EGR1, PABPC1, PFN1, POTEF, TPI1, HSP90B1, YBX3, POLR2A, RPL35A, RPS27, RPLP1, HSPA5, RPL23, RPS8, SLC2A3, MT2A, RPS19, FTL, TPM2, RSF1, TOP2A,
RPS21, HMGA1, RPS6, WASF2, KMT2A, PPDPF, RPL8, IGF2, GNAS, NUCKS1, LOC102724023, PHLDA1, RICTOR, WSB1, KDM2A, PTMS, RBPJ, PDIA3, RPL11, NCAPD2, LATS2, MYL12B, RPL12, RPLP0, TAGLN2,
BSG, ATP5F1B, TMEM165, BASP1, BAZ2A, YBX1, LOC112694756, GATAD2B, ERO1A, RBM25, CBX3, RPL34, P4HB, RPL36, TXNRD1, RPS15, HLA-B, ACTG1, CAPZA1, HDGF, S100A6, RPS29, RPS14, SRRM2, SMC4,
TPM4, EEF2, SCAF11, PPIG, PHIP, RPL28, RPLP2, MIS18BP1, PKM, BBX, ZFP36L1, EIF1, LDHA, PSMA7, CCNL1, KLF6, LDHB, RPL35, RNF38, ZMYND8, SEPTIN7, MARCKS, SMARCC1, DEK, TAX1BP1
